Gene list: BRD-K43620258_3,5-dichloro-2-hydroxy-N-(2-methoxy-5-phenylphenyl)benzenesulfonamide_OV7_6.0_h_80.0_um
Species: Homo sapiens
Database: Harmonizome dataset LINCS L1000 CMAP Signatures of Differentially Expressed Genes for Small Molecules
Set type: small molecule perturbation
Association: gene-small molecule associations by differential expression of gene following small molecule perturbation
Measurement: gene expression by L1000 assay

Increased expression (75):
1060P11.3, APOLD1, AREG, ARHGEF2, ASNS, ATF3, BASP1, CA12, CARS1, CCP110, CD24, CD9, CDKN1C, CHST2, CXCL14, CXCL2, CXCL8, CYFIP2, DDIT3, DDIT4, EPS8L2, EVI2A, FGFR3, FTH1, GADD45A,
GDF15, HERPUD1, HMOX1, ICAM2, IER3, IGHD, IGHM, IGKV4-1, IKZF1, ITM2A, KLF4, KLK11, KRT14, LDHB, LITAF, MACROD1, MT1M, MTHFD2, MZB1, NEBL, NFIL3, NUPR1, PCK2, PHGDH, PKIG,
POLR1D, POU2AF1, PPARG, PPFIBP2, PROM1, PTGS2, QPRT, RAD9A, RALA, RETREG1, RFC2, SAT1, SDC2, SHMT2, TNFRSF10B, TRIB3, TRPS1, TSC22D3, UGDH, WIPI1, XBP1, XPO7, YARS1, ZMYM2, ZNF586

Decreased expression (61):
- ANXA1 (annexin A1)
- CEP55 (centrosomal protein 55)
- NR0B1 (nuclear receptor subfamily 0 group B member 1)
- MUC16 (mucin 16, cell surface associated)
- ROBO1 (roundabout guidance receptor 1)
- CNN1 (calponin 1)
- PON2 (paraoxonase 2)
- SLPI (secretory leukocyte peptidase inhibitor)
- LOC100505650
- A2M (alpha-2-macroglobulin)
- PLAU (plasminogen activator, urokinase)
- SCGB2A1 (secretoglobin family 2A member 1)
- RSRP1 (arginine and serine rich protein 1)
- TM4SF1 (transmembrane 4 L six family member 1)
- PRKAR2B (protein kinase cAMP-dependent type II regulatory subunit beta)
- GSTT1 (glutathione S-transferase theta 1)
- STEAP1 (STEAP family member 1)
- TUBB4B (tubulin beta 4B class IVb)
- HMGA2 (high mobility group AT-hook 2)
- CCND1 (cyclin D1)
- SLC16A1 (solute carrier family 16 member 1)
- TMEM47 (transmembrane protein 47)
- PLK2 (polo like kinase 2)
- MEIS1 (Meis homeobox 1)
- ALCAM (activated leukocyte cell adhesion molecule)
- CITED2 (Cbp/p300 interacting transactivator with ED-rich tail 2)
- BEX1 (brain expressed X-linked 1)
- PCDH7 (protocadherin 7)
- DIPK1A (divergent protein kinase domain 1A)
- MATN2 (matrilin 2)
- GATM (glycine amidinotransferase)
- SCG2 (secretogranin II)
- PDGFC (platelet derived growth factor C)
- TXNRD1 (thioredoxin reductase 1)
- AKAP12 (A-kinase anchoring protein 12)
- CALD1 (caldesmon 1)
- METTL3 (methyltransferase 3, N6-adenosine-methyltransferase complex catalytic subunit)
- ATP2B4 (ATPase plasma membrane Ca2+ transporting 4)
- NTS (neurotensin)
- CAV2 (caveolin 2)
- ITGAE (integrin subunit alpha E)
- MMP10 (matrix metallopeptidase 10)
- BCHE (butyrylcholinesterase)
- PAM (peptidylglycine alpha-amidating monooxygenase)
- CNN3 (calponin 3)
- EFEMP1 (EGF-like fibulin extracellular matrix protein 1)
- CD99 (CD99 molecule (Xg blood group))
- DKK1 (dickkopf Wnt signaling pathway inhibitor 1)
- NCAM1 (neural cell adhesion molecule 1)
- CAV1 (caveolin 1)
- BMP4 (bone morphogenetic protein 4)
- APMAP (adipocyte plasma membrane associated protein)
- CDC20 (cell division cycle 20)
- AHNAK2 (AHNAK nucleoprotein 2)
- GLIPR1 (GLI pathogenesis related 1)
- PI3 (peptidase inhibitor 3)
- KCNN2 (potassium calcium-activated channel subfamily N member 2)
- FAM3C (FAM3 metabolism regulating signaling molecule C)
- HSPA1A (heat shock protein family A (Hsp70) member 1A)
- DPP4 (dipeptidyl peptidase 4)
- MEIS2 (Meis homeobox 2)
